CRCGN012_HEPG2_24H:P22
Homo sapiens, Harmonizome dataset Carcinogenome Chemical Perturbation Carcinogenicity Signatures

diallyl phthalate 4.93 um perturbation at 24 h in HEPG2 (Carcinogenome)

Set type: small molecule perturbation
Association: gene-small molecule perturbation associations by differential expression of gene following small molecule perturbation
Measurement: gene expression by L1000 assay

Increased expression (21):
- RPP38 (ribonuclease P/MRP subunit p38)
- ABHD6 (abhydrolase domain containing 6, acylglycerol lipase)
- DDX42 (DEAD-box helicase 42)
- RPL39L (ribosomal protein L39 like)
- LPAR2 (lysophosphatidic acid receptor 2)
- HEBP1 (heme binding protein 1)
- DCUN1D4 (defective in cullin neddylation 1 domain containing 4)
- GSTZ1 (glutathione S-transferase zeta 1)
- NSDHL (NAD(P) dependent 3-beta-hydroxysteroid dehydrogenase NSDHL)
- TRAP1 (TNF receptor associated protein 1)
- RRS1 (regulator of ribosome synthesis 1)
- CSK (C-terminal Src kinase)
- EEF1E1 (eukaryotic translation elongation factor 1 epsilon 1)
- STXBP2 (syntaxin binding protein 2)
- HSPA1A (heat shock protein family A (Hsp70) member 1A)
- SLC75A1 (solute carrier family 75 member 1)
- MPC2 (mitochondrial pyruvate carrier 2)
- UBQLN2 (ubiquilin 2)
- PPARG (peroxisome proliferator activated receptor gamma)
- TBP (TATA-box binding protein)
- HSPB1 (heat shock protein family B (small) member 1)

Decreased expression (22):
- TLCD3A (TLC domain containing 3A)
- HERPUD1 (homocysteine inducible ER protein with ubiquitin like domain 1)
- ISOC1 (isochorismatase domain containing 1)
- CNDP2 (carnosine dipeptidase 2)
- CDC20 (cell division cycle 20)
- CDC25B (cell division cycle 25B)
- GOLT1B (golgi transport 1B)
- SLC25A13 (solute carrier family 25 member 13)
- ADI1 (acireductone dioxygenase 1)
- CDKN1B (cyclin dependent kinase inhibitor 1B)
- OXA1L (OXA1L mitochondrial inner membrane insertase)
- YME1L1 (YME1 like 1 ATPase)
- CASP7 (caspase 7)
- PEG10 (paternally expressed 10)
- ERBB2 (erb-b2 receptor tyrosine kinase 2)
- LDHD (lactate dehydrogenase D)
- ZMIZ1 (zinc finger MIZ-type containing 1)
- CCNB1 (cyclin B1)
- SSBP2 (single stranded DNA binding protein 2)
- COG7 (component of oligomeric golgi complex 7)
- ZNF586 (zinc finger protein 586)
- MAP4K4 (mitogen-activated protein kinase kinase kinase kinase 4)
